Organism: Homo sapiens
Source: Enrichr library LINCS L1000 Chem Pert
Set type: genes differentially expressed after treatment with a drug or compound
Resource: https://clue.io/

Up-regulated or higher (33):
- ADH5 (alcohol dehydrogenase 5 (class III), chi polypeptide)
- AHR (aryl hydrocarbon receptor)
- ANXA11 (annexin A11)
- AOX1 (aldehyde oxidase 1)
- AP1M2 (adaptor related protein complex 1 subunit mu 2)
- ARHGAP11A (Rho GTPase activating protein 11A)
- ARHGAP28 (Rho GTPase activating protein 28)
- BATF (basic leucine zipper ATF-like transcription factor)
- BHLHE40 (basic helix-loop-helix family member e40)
- BLM (BLM RecQ like helicase)
- CA12 (carbonic anhydrase 12)
- CA3 (carbonic anhydrase 3)
- CACYBP (calcyclin binding protein)
- CBFA2T2 (CBFA2/RUNX1 partner transcriptional co-repressor 2)
- CDC20 (cell division cycle 20)
- CEP76 (centrosomal protein 76)
- COIL (coilin)
- COL10A1 (collagen type X alpha 1 chain)
- CYLD (CYLD lysine 63 deubiquitinase)
- DLGAP1 (DLG associated protein 1)
- DLGAP4 (DLG associated protein 4)
- DSG2 (desmoglein 2)
- EYA2 (EYA transcriptional coactivator and phosphatase 2)
- FDFT1 (farnesyl-diphosphate farnesyltransferase 1)
- GHR (growth hormone receptor)
- HTR5A (5-hydroxytryptamine receptor 5A)
- NAXD (NAD(P)HX dehydratase)
- NOTCH1 (notch receptor 1)
- PTPRC (protein tyrosine phosphatase receptor type C)
- RAC2 (Rac family small GTPase 2)
- SH3BP5 (SH3 domain binding protein 5)
- TIPARP (TCDD inducible poly(ADP-ribose) polymerase)
- VPS26C (VPS26 endosomal protein sorting factor C)

Down-regulated or lower (18):
- ABHD2 (abhydrolase domain containing 2, acylglycerol lipase)
- PYGL (glycogen phosphorylase L)
- CHD3 (chromodomain helicase DNA binding protein 3)
- NRSN2 (neurensin 2)
- ARID1A (AT-rich interaction domain 1A)
- DSP (desmoplakin)
- GPX3 (glutathione peroxidase 3)
- DYNC1LI2 (dynein cytoplasmic 1 light intermediate chain 2)
- PDE4DIP (phosphodiesterase 4D interacting protein)
- AK2 (adenylate kinase 2)
- BLK (BLK proto-oncogene, Src family tyrosine kinase)
- ELK4 (ETS transcription factor ELK4)
- NRTN (neurturin)
- ARHGAP35 (Rho GTPase activating protein 35)
- ADRB3 (adrenoceptor beta 3)
- LLPH (LLP homolog, long-term synaptic facilitation factor)
- HOXB8 (homeobox B8)
- ALDH3B1 (aldehyde dehydrogenase 3 family member B1)

Set: CPC015 MCF7 24H-amitriptyline hydrochloride-10.0
